Alpelisib_SNU-1
Homo sapiens, Harmonizome dataset Tahoe Therapeutics Tahoe 100M Perturbation Atlas

Alpelisib perturbation in SNU-1 cell line (Tahoe Therapeutics)

Set type: drug perturbation
Association: gene-drug perturbation associations by differential expression of gene following drug perturbation
Measurement: gene expression by RNA-seq

Increased expression (100):
PDE4D, FOXP1, PKM, NFAT5, ADAM10, VCL, GLI3, HDAC9, TJP1, PDE4B, EGFR, EML4, HNRNPA2B1, ZEB1, ZNF608, MYO5C, PTMA, EEF1A1, TRERF1, GLI2, GSE1, SOX6, CITED2, PTPRG, TCF7L2,
PDGFC, EFNA5, ZMYND8, EZR, HSP90AA1, APLP2, SPATS2L, SEPTIN9, TACC2, PRKDC, MACROD2, NBEA, HSP90AB1, FER1L6, WAC, MBNL1, DSCAM, JMJD1C, DNAJC5, TSC22D1, CTNNA1, TM4SF1, ASH1L, MICAL2, ANXA1,
AHNAK, NPAS2, CYB5B, MED13L, USP34, CENPF, BPTF, PYGB, RRM2, SGMS2, BMP10, DUSP4, SHC1, PCBP2, POTEF, CALM1, HNRNPA1, MED13, TTC28, RBM6, EXT1, HSPA8, IQGAP1, PDIA3, PPP1R15A,
SFPQ, ATP2A2, ENO1, PTK2, FAM91A1, YWHAE, DYNC1H1, CREBBP, SSBP2, HSPD1, KANK1, SMYD3, FUBP1, GCNT1, TNRC6B, EIF4G3, RBFOX2, NFIA, YBX1, CREB5, USP8, AHCYL2, APP, AGAP1, SPTAN1

Decreased expression (100):
- GAPDH (glyceraldehyde-3-phosphate dehydrogenase)
- HSPA5 (heat shock protein family A (Hsp70) member 5)
- TPT1 (tumor protein, translationally-controlled 1)
- S100A6 (S100 calcium binding protein A6)
- RPL12 (ribosomal protein L12)
- ACTG1 (actin gamma 1)
- B2M (beta-2-microglobulin)
- MTHFD1L (methylenetetrahydrofolate dehydrogenase (NADP+ dependent) 1 like)
- EIF1 (eukaryotic translation initiation factor 1)
- RPL35A (ribosomal protein L35a)
- PNISR (PNN interacting serine and arginine rich protein)
- GARS1 (glycyl-tRNA synthetase 1)
- WSB1 (WD repeat and SOCS box containing 1)
- ERO1A (endoplasmic reticulum oxidoreductase 1 alpha)
- RPL13A (ribosomal protein L13a)
- RPL36 (ribosomal protein L36)
- SCD (stearoyl-CoA desaturase)
- RPL19 (ribosomal protein L19)
- NEBL (nebulette)
- RPS12 (ribosomal protein S12)
- RPL4 (ribosomal protein L4)
- RPS13 (ribosomal protein S13)
- RPL38 (ribosomal protein L38)
- RPL26 (ribosomal protein L26)
- RPL28 (ribosomal protein L28)
- HSPB1 (heat shock protein family B (small) member 1)
- PHF3 (PHD finger protein 3)
- RPS27A (ribosomal protein S27a)
- MT2A (metallothionein 2A)
- GOLGA4 (golgin A4)
- RPS24 (ribosomal protein S24)
- RPLP1 (ribosomal protein lateral stalk subunit P1)
- RPLP0 (ribosomal protein lateral stalk subunit P0)
- ENO2 (enolase 2)
- LCORL (ligand dependent nuclear receptor corepressor like)
- TXNRD1 (thioredoxin reductase 1)
- PRELID2 (PRELI domain containing 2)
- SQSTM1 (sequestosome 1)
- RPL8 (ribosomal protein L8)
- RPS29 (ribosomal protein S29)
- RACK1 (receptor for activated C kinase 1)
- RPL32 (ribosomal protein L32)
- LPP (LIM domain containing preferred translocation partner in lipoma)
- USP3 (ubiquitin specific peptidase 3)
- RPS23 (ribosomal protein S23)
- RPS11 (ribosomal protein S11)
- ARHGAP5 (Rho GTPase activating protein 5)
- ATF4 (activating transcription factor 4)
- RPS5 (ribosomal protein S5)
- ZNF292 (zinc finger protein 292)
- RPS21 (ribosomal protein S21)
- RPL17-C18orf32 (RPL17-C18orf32 readthrough)
- CSDE1 (cold shock domain containing E1)
- CCNI (cyclin I)
- CNOT6L (CCR4-NOT transcription complex subunit 6 like)
- RBMS3 (RNA binding motif single stranded interacting protein 3)
- RPL5 (ribosomal protein L5)
- RPLP2 (ribosomal protein lateral stalk subunit P2)
- RPL11 (ribosomal protein L11)
- RAD18 (RAD18 E3 ubiquitin protein ligase)
- TMEM263 (transmembrane protein 263)
- RPL37 (ribosomal protein L37)
- RPS16 (ribosomal protein S16)
- LOC112694756 (uncharaterized LOC112694756)
- BCOR (BCL6 corepressor)
- EEF2 (eukaryotic translation elongation factor 2)
- TMEM123 (transmembrane protein 123)
- HMGA1 (high mobility group AT-hook 1)
- EPB41 (erythrocyte membrane protein band 4.1)
- RPL34 (ribosomal protein L34)
- BTG3 (BTG anti-proliferation factor 3)
- HIVEP2 (HIVEP zinc finger 2)
- NCOR1 (nuclear receptor corepressor 1)
- BABAM2 (BRISC and BRCA1 A complex member 2)
- CENATAC (centrosomal AT-AC splicing factor)
- S100A4 (S100 calcium binding protein A4)
- FOXO3 (forkhead box O3)
- CACNB4 (calcium voltage-gated channel auxiliary subunit beta 4)
- ATP5F1E (ATP synthase F1 subunit epsilon)
- TIMP3 (TIMP metallopeptidase inhibitor 3)
- CTIF (cap binding complex dependent translation initiation factor)
- WASF2 (WASP family member 2)
- MYL12A (myosin light chain 12A)
- IFIT2 (interferon induced protein with tetratricopeptide repeats 2)
- ABCA5 (ATP binding cassette subfamily A member 5)
- RPS15 (ribosomal protein S15)
- RPL30 (ribosomal protein L30)
- PTTG1IP (PTTG1 interacting protein)
- ANKIB1 (ankyrin repeat and IBR domain containing 1)
- ZFP36L1 (ZFP36 like 1 zinc finger CCCH-type)
- CDC73 (cell division cycle 73)
- CD55 (CD55 molecule (Cromer blood group))
- DENND1A (DENN domain containing 1A)
- FHIT (fragile histidine triad diadenosine triphosphatase)
- ARID2 (AT-rich interaction domain 2)
- ZBTB20 (zinc finger and BTB domain containing 20)
- RHBDD1 (rhomboid domain containing 1)
- RPS3 (ribosomal protein S3)
- IMMP2L (inner mitochondrial membrane peptidase subunit 2)
- TOMM20 (translocase of outer mitochondrial membrane 20)
